Gene set: Brivudine_CHP-212
Species: Homo sapiens
Database: Harmonizome dataset Tahoe Therapeutics Tahoe 100M Perturbation Atlas
Description: Brivudine perturbation in CHP-212 cell line (Tahoe Therapeutics)
Set type: drug perturbation
Association: gene-drug perturbation associations by differential expression of gene following drug perturbation
Measurement: gene expression by RNA-seq

Increased expression (100):
- DDX1 (DEAD-box helicase 1)
- HSP90AB1 (heat shock protein 90 alpha family class B member 1)
- ACTG1 (actin gamma 1)
- VCL (vinculin)
- RPL23 (ribosomal protein L23)
- ZSWIM6 (zinc finger SWIM-type containing 6)
- PTMA (prothymosin alpha)
- VIM (vimentin)
- HSP90B1 (heat shock protein 90 beta family member 1)
- RPS6 (ribosomal protein S6)
- RPS3 (ribosomal protein S3)
- TPT1 (tumor protein, translationally-controlled 1)
- HSP90AA1 (heat shock protein 90 alpha family class A member 1)
- EXT1 (exostosin glycosyltransferase 1)
- LPIN1 (lipin 1)
- RPLP1 (ribosomal protein lateral stalk subunit P1)
- RPL19 (ribosomal protein L19)
- HSPA5 (heat shock protein family A (Hsp70) member 5)
- PRKCA (protein kinase C alpha)
- RACK1 (receptor for activated C kinase 1)
- NRG1 (neuregulin 1)
- RPS12 (ribosomal protein S12)
- RPL35A (ribosomal protein L35a)
- PABPC1 (poly(A) binding protein cytoplasmic 1)
- RPL34 (ribosomal protein L34)
- RPL31 (ribosomal protein L31)
- CALR (calreticulin)
- RPS24 (ribosomal protein S24)
- MYCN (MYCN proto-oncogene, bHLH transcription factor)
- TIMP2 (TIMP metallopeptidase inhibitor 2)
- NALF1 (NALCN channel auxiliary factor 1)
- ENAH (ENAH actin regulator)
- RPL37 (ribosomal protein L37)
- RPL26 (ribosomal protein L26)
- APLP2 (amyloid beta precursor like protein 2)
- NAP1L1 (nucleosome assembly protein 1 like 1)
- SMYD3 (SET and MYND domain containing 3)
- EEF2 (eukaryotic translation elongation factor 2)
- RPS8 (ribosomal protein S8)
- ASPH (aspartate beta-hydroxylase)
- TOMM20 (translocase of outer mitochondrial membrane 20)
- GAPDH (glyceraldehyde-3-phosphate dehydrogenase)
- RPL37A (ribosomal protein L37a)
- ENO1 (enolase 1)
- SEPTIN9 (septin 9)
- HSPD1 (heat shock protein family D (Hsp60) member 1)
- DNAJC5 (DnaJ heat shock protein family (Hsp40) member C5)
- HNRNPC (heterogeneous nuclear ribonucleoprotein C)
- FTL (ferritin light chain)
- POTEF (POTE ankyrin domain family member F)
- MYH9 (myosin heavy chain 9)
- SLIT2 (slit guidance ligand 2)
- RPS27A (ribosomal protein S27a)
- CANX (calnexin)
- B2M (beta-2-microglobulin)
- EIF3A (eukaryotic translation initiation factor 3 subunit A)
- HNRNPA2B1 (heterogeneous nuclear ribonucleoprotein A2/B1)
- TIMP3 (TIMP metallopeptidase inhibitor 3)
- RPL4 (ribosomal protein L4)
- RPS25 (ribosomal protein S25)
- NPAS2 (neuronal PAS domain protein 2)
- MCL1 (MCL1 apoptosis regulator, BCL2 family member)
- RPS23 (ribosomal protein S23)
- TPM1 (tropomyosin 1)
- RPS27 (ribosomal protein S27)
- PTPRK (protein tyrosine phosphatase receptor type K)
- MYO1E (myosin IE)
- LIMA1 (LIM domain and actin binding 1)
- RPS29 (ribosomal protein S29)
- FN1 (fibronectin 1)
- INTS6 (integrator complex subunit 6)
- H3-3B (H3.3 histone B)
- TPM3 (tropomyosin 3)
- RPS14 (ribosomal protein S14)
- RPLP2 (ribosomal protein lateral stalk subunit P2)
- RPL35 (ribosomal protein L35)
- TLE4 (TLE family member 4, transcriptional corepressor)
- RPL32 (ribosomal protein L32)
- RPS17 (ribosomal protein S17)
- RERE (arginine-glutamic acid dipeptide repeats)
- TANC2 (tetratricopeptide repeat, ankyrin repeat and coiled-coil containing 2)
- RPL7A (ribosomal protein L7a)
- PGK1 (phosphoglycerate kinase 1)
- RPL5 (ribosomal protein L5)
- RPL13A (ribosomal protein L13a)
- ARIH1 (ariadne RBR E3 ubiquitin protein ligase 1)
- LMNA (lamin A/C)
- IMMP2L (inner mitochondrial membrane peptidase subunit 2)
- RAD51B (RAD51 paralog B)
- RPL12 (ribosomal protein L12)
- ACTN4 (actinin alpha 4)
- RPS13 (ribosomal protein S13)
- GOLGB1 (golgin B1)
- LDHA (lactate dehydrogenase A)
- BPTF (bromodomain PHD finger transcription factor)
- PRKDC (protein kinase, DNA-activated, catalytic subunit)
- RAB7A (RAB7A, member RAS oncogene family)
- RPS19 (ribosomal protein S19)
- MBNL1 (muscleblind like splicing regulator 1)
- STAT3 (signal transducer and activator of transcription 3)

Decreased expression (100):
- IGF2 (insulin like growth factor 2)
- FAM13A (family with sequence similarity 13 member A)
- MEIS2 (Meis homeobox 2)
- FNDC3B (fibronectin type III domain containing 3B)
- NPEPPS (aminopeptidase puromycin sensitive)
- CDH10 (cadherin 10)
- SOS1 (SOS Ras/Rac guanine nucleotide exchange factor 1)
- NAMPT (nicotinamide phosphoribosyltransferase)
- TENT5A (terminal nucleotidyltransferase 5A)
- ADGRG6 (adhesion G protein-coupled receptor G6)
- ITPRID2 (ITPR interacting domain containing 2)
- GULP1 (GULP PTB domain containing engulfment adaptor 1)
- MARCHF6 (membrane associated ring-CH-type finger 6)
- TRIO (trio Rho guanine nucleotide exchange factor)
- FNBP1 (formin binding protein 1)
- HELZ (helicase with zinc finger)
- ZMYM2 (zinc finger MYM-type containing 2)
- FMN1 (formin 1)
- HIF1A (hypoxia inducible factor 1 subunit alpha)
- ZNF292 (zinc finger protein 292)
- HAND2 (heart and neural crest derivatives expressed 2)
- MIS18BP1 (MIS18 binding protein 1)
- HAS2 (hyaluronan synthase 2)
- SCAF11 (SR-related CTD associated factor 11)
- CD55 (CD55 molecule (Cromer blood group))
- SRP54 (signal recognition particle 54)
- TET2 (tet methylcytosine dioxygenase 2)
- PHLDA1 (pleckstrin homology like domain family A member 1)
- LIMCH1 (LIM and calponin homology domains 1)
- TOB1 (transducer of ERBB2, 1)
- GNG2 (G protein subunit gamma 2)
- LRFN5 (leucine rich repeat and fibronectin type III domain containing 5)
- DDX3Y (DEAD-box helicase 3 Y-linked)
- PCTP (phosphatidylcholine transfer protein)
- INTS2 (integrator complex subunit 2)
- XPO1 (exportin 1)
- DDX6 (DEAD-box helicase 6)
- NEK7 (NIMA related kinase 7)
- NFAT5 (nuclear factor of activated T cells 5)
- CEP95 (centrosomal protein 95)
- KCTD3 (potassium channel tetramerization domain containing 3)
- USP9Y (ubiquitin specific peptidase 9 Y-linked)
- DHX9 (DExH-box helicase 9)
- UTY (ubiquitously transcribed tetratricopeptide repeat containing, Y-linked)
- CTNNB1 (catenin beta 1)
- CDC27 (cell division cycle 27)
- MAP3K1 (mitogen-activated protein kinase kinase kinase 1)
- SH3BP5 (SH3 domain binding protein 5)
- RAB30 (RAB30, member RAS oncogene family)
- MBNL2 (muscleblind like splicing regulator 2)
- CASC3 (CASC3 exon junction complex subunit)
- EYA1 (EYA transcriptional coactivator and phosphatase 1)
- STARD4 (StAR related lipid transfer domain containing 4)
- SNX13 (sorting nexin 13)
- MDM2 (MDM2 proto-oncogene)
- ARID2 (AT-rich interaction domain 2)
- CLTC (clathrin heavy chain)
- PPP2R2A (protein phosphatase 2 regulatory subunit Balpha)
- MLLT10 (MLLT10 histone lysine methyltransferase DOT1L cofactor)
- CDC73 (cell division cycle 73)
- LUC7L3 (LUC7 like 3 pre-mRNA splicing factor)
- MMAB (metabolism of cobalamin associated B)
- NRIP1 (nuclear receptor interacting protein 1)
- AKT3 (AKT serine/threonine kinase 3)
- NUP58 (nucleoporin 58)
- INSIG2 (insulin induced gene 2)
- TNRC6A (trinucleotide repeat containing adaptor 6A)
- GBE1 (1,4-alpha-glucan branching enzyme 1)
- DYNC2H1 (dynein cytoplasmic 2 heavy chain 1)
- CLINT1 (clathrin interactor 1)
- RPRD2 (regulation of nuclear pre-mRNA domain containing 2)
- UBQLN1 (ubiquilin 1)
- PCNX1 (pecanex 1)
- CENPC (centromere protein C)
- USP12 (ubiquitin specific peptidase 12)
- MEF2A (myocyte enhancer factor 2A)
- ERRFI1 (ERBB receptor feedback inhibitor 1)
- MBD5 (methyl-CpG binding domain protein 5)
- PHIP (PHIP subunit of CUL4-Ring ligase complex)
- MXI1 (MAX interactor 1, dimerization protein)
- PRPF8 (pre-mRNA processing factor 8)
- NFKBIZ (NFKB inhibitor zeta)
- TFG (trafficking from ER to golgi regulator)
- LGR5 (leucine rich repeat containing G protein-coupled receptor 5)
- PPM1D (protein phosphatase, Mg2+/Mn2+ dependent 1D)
- SCAF8 (SR-related CTD associated factor 8)
- TPST1 (tyrosylprotein sulfotransferase 1)
- CACNB2 (calcium voltage-gated channel auxiliary subunit beta 2)
- HOOK2 (hook microtubule tethering protein 2)
- NF1 (neurofibromin 1)
- DDX60L (DExD/H-box 60 like)
- PDS5B (PDS5 cohesin associated factor B)
- ARPP19 (cAMP regulated phosphoprotein 19)
- AHR (aryl hydrocarbon receptor)
- DSCAM (DS cell adhesion molecule)
- SPRED1 (sprouty related EVH1 domain containing 1)
- SLITRK6 (SLIT and NTRK like family member 6)
- SETD5 (SET domain containing 5)
- EIF2A (eukaryotic translation initiation factor 2A)
- H1-4 (H1.4 linker histone, cluster member)
